CPC006 HCC515 6H-BRD-K41859756-10.0
Homo sapiens, Enrichr library LINCS L1000 Chem Pert

Set type: genes differentially expressed after treatment with a drug or compound
Resource: https://clue.io/

Up-regulated or higher (153):
ABHD4, ACLY, ACP1, ACP2, ACTN2, AGFG2, AJAP1, AKAP8L, AKAP9, ANPEP, APBB2, APOL3, APOL5, ARHGEF6, ATG4B, ATP11B, AURKA, BATF, BBLN, BSPRY, C1orf56, C5, CASP1, CASP10, CCL25,
CCNE1, CD80, CDKL1, CENPC, CFAP410, CFHR4, CHAF1B, CHMP4A, CHST5, CNGB3, CNTN1, COL4A3, COL8A1, COPS7A, CORIN, CXCL10, CZIB, DBNDD1, DDX19A, DHFR, DHRS2, DICER1, DSG2, DVL1, EDA,
EDA2R, EIF3A, EML3, ENSA, EPAS1, EPN2, ERC2, ESR2, EZH1, FAM168B, FASTKD1, FBN1, FERRY3, FGA, FNBP1, FOXE1, FRS3, FSCN1, GADD45A, GDI2, GID8, GLO1, GOLGA2, GPATCH4, GPRASP1,
GYG1, GYG2, HBB, HEPH, HEXA, HFE, HINT1, HSD17B11, HSP90B1, HSPH1, IAPP, IARS1, IGHM, ITGA8, JUN, KLHL21, LOC100287483, MAPKAPK5-AS1, MCOLN1, MNAT1, NQO2, NREP, OSER1, PCDH1, PHGDH,
PKLR, PLS1, PLSCR2, PLXDC1, PLXNA1, PLXNB1, PODXL, POLG2, POLR3F, POP5, PPP1R14B, PPP2R5D, PRB1, PRKAG2, PRX, PSMB8, RAD54L2, RFPL2, RFX1, RGS5, RIMS2, RITA1, RNASEH2A, RNH1, RPA2,
RPL18, SIKE1, SLC22A1, SLC25A13, SLC29A1, SLC30A10, SLC38A6, SLC38A7, SLC3A2, SOD2, SOX11, SPINK2, SPN, SPPL2B, SQLE, SRC, SRPK3, SSBP2, SSTR3, STIMATE, TAF1C, TKFC, TMEM39B, TPM1, UBE3B,
VEGFA, ZNF175, ZNF586

Down-regulated or lower (51):
- SKIC2 (SKI2 subunit of superkiller complex)
- ATP2B3 (ATPase plasma membrane Ca2+ transporting 3)
- HTR5A (5-hydroxytryptamine receptor 5A)
- DNASE1L1 (deoxyribonuclease 1 like 1)
- AMDHD2 (amidohydrolase domain containing 2)
- ACTB (actin beta)
- XBP1 (X-box binding protein 1)
- CMPK1 (cytidine/uridine monophosphate kinase 1)
- ZSCAN16 (zinc finger and SCAN domain containing 16)
- TFAP2A (transcription factor AP-2 alpha)
- IRF1 (interferon regulatory factor 1)
- UGGT1 (UDP-glucose glycoprotein glucosyltransferase 1)
- PTK2 (protein tyrosine kinase 2)
- MTCL1 (microtubule crosslinking factor 1)
- BET1 (Bet1 golgi vesicular membrane trafficking protein)
- ZYX (zyxin)
- ZP2 (zona pellucida glycoprotein 2)
- EPAS1 (endothelial PAS domain protein 1)
- ATP2B1 (ATPase plasma membrane Ca2+ transporting 1)
- H2BC8 (H2B clustered histone 8)
- ZSCAN12 (zinc finger and SCAN domain containing 12)
- COPZ1 (coat protein complex I subunit zeta 1)
- ANK2 (ankyrin 2)
- DKK3 (dickkopf Wnt signaling pathway inhibitor 3)
- EIF4B (eukaryotic translation initiation factor 4B)
- BLCAP (BLCAP apoptosis inducing factor)
- BBS4 (Bardet-Biedl syndrome 4)
- KIAA0319L (KIAA0319 like)
- BEND5 (BEN domain containing 5)
- BLVRB (biliverdin reductase B)
- HIP1R (huntingtin interacting protein 1 related)
- DCAF8 (DDB1 and CUL4 associated factor 8)
- HUS1 (HUS1 checkpoint clamp component)
- AICDA (activation induced cytidine deaminase)
- ATP6V0E1 (ATPase H+ transporting V0 subunit e1)
- ADAM17 (ADAM metallopeptidase domain 17)
- ASPH (aspartate beta-hydroxylase)
- AAK1 (AP2 associated kinase 1)
- ZNF839 (zinc finger protein 839)
- ZNRF4 (zinc and ring finger 4)
- CPNE3 (copine 3)
- IREB2 (iron responsive element binding protein 2)
- NUDT21 (nudix hydrolase 21)
- GNAT1 (G protein subunit alpha transducin 1)
- DNTTIP2 (deoxynucleotidyltransferase terminal interacting protein 2)
- IKBKE (inhibitor of nuclear factor kappa B kinase subunit epsilon)
- CARMIL1 (capping protein regulator and myosin 1 linker 1)
- RAB3GAP2 (RAB3 GTPase activating non-catalytic protein subunit 2)
- ECPAS (Ecm29 proteasome adaptor and scaffold)
- FOXM1 (forkhead box M1)
- CCDC81 (coiled-coil domain containing 81)
